Gene list: Nifedipine
Species: Homo sapiens
Database: Enrichr library LINCS L1000 Chem Pert Consensus Sigs
Set type: genes differentially expressed after treatment with a drug or compound
Resource: https://maayanlab.cloud/sigcom-lincs/#/Download

Up-regulated or higher (247):
AKR7A2 PLAC8 OLFML2A ARHGEF2 AK4 ABCF2 B3GNT2 TSR1 PHGDH MOAP1 CLDN8 TNFRSF10B SLC7A11 AP3M2 B4GALT5 E2F2 NOP16 MYRF FKBP10 PCK2 DCBLD2 ASAH1 CD74 LAMP3 FXN
SRM AGTR1 TIMM13 NIP7 POLR1C GSTM3 CDCP1 GNL3 MECOM WWTR1 PNO1 MRPS2 SLC25A32 MSLN IL4R AREG PSAT1 LYPLA1 FJX1 PUS7 CDCA4 UXS1 RSL1D1 TFF1 HDDC2
MRTO4 NPM3 CLNS1A GREM1 ACTA2 NPAS2 AKR1C3 DEFA4 ERLIN2 GREB1 SESN1 EDNRA SPON1 RBM15B SLC16A1 ADO NACC2 EIF2S3 KCNJ15 PLAT ZBED4 P2RY2 DYNLT1 VEGFA GEMIN4
TNNT1 ARPC1A MYC MRPS16 ESRP1 CEACAM8 NXT1 OXA1L QDPR PABPC4 DUSP7 SPRY1 PALLD CRK RBBP8 PLAU ISG20L2 UNC119B EPCAM AKR1B1 THAP12 PRNP TFF3 PLGRKT PAEP
ENC1 IL1A AKIRIN1 STC1 SFRP1 MLEC GSDME CDC42EP3 PNMA1 CDC45 PFAS TIMM22 MIEF1 LRP2 PFN2 IL15RA FXYD3 ITGA6 IGF2BP3 JAG1 PUS1 MICAL2 RBMS1 TCF21 CHSY1
IDO1 REG1A PPIF SNAI2 ANXA3 ZKSCAN1 FBP1 PGC HSD11B2 CCND1 WSB2 HMGA2 TOR4A PLEKHJ1 POGK ETS2 SPRED2 PPID HBB MRPL17 UBE2G2 ADCY3 FHL2 EMX2 MARCKS
FLNA NQO1 BOP1 SCG5 IMPDH2 SST DIPK1A WT1 SLC4A4 POPDC3 LOX RRS1 NUDT21 MSMB TRIB2 SCRIB COL4A6 SHMT2 CD59 ERAP2 BAG4 DTX4 FKBP1A EHF CCNE1
MRPL16 CPE SLC44A4 GLUD2 BPHL SPATS2L TMEM50B GPX2 RGS10 TXNIP GGT1 SCNN1A DLD EEF1E1 PSCA RGCC ZNF264 ASB13 TSPAN1 HOXB6 NOP56 CEBPG PRMT1 PODXL THBS1
NUP62 GDF15 SLC39A6 DUSP4 AKR7A3 A2M RPP14 RIPK2 BAG2 TMEM230 PAK1 STUB1 PSTPIP2 CCL5 TMPRSS2 IRAK1 RRP8 FOSL1 FOLR1 TOMM20 LGALS3BP COL4A5 CA2 EYA2 IMP4
HNMT WDR3 MLPH SLC39A4 MUC16 TRIB3 EIF4EBP1 CNN1 SLC7A1 JPT2 ACOT7 NBL1 ZMAT3 DCUN1D4 PTGER2 SINHCAF MAK16 DCAF10 AOC1 TBX2 CYP4B1 AK2

Down-regulated or lower (240):
RAB29, CALR, RUBCNL, RGS2, FDPS, SQLE, PLIN2, TFRC, CAV2, IGFBP5, CHAC1, MSMO1, BGN, SCGB1D2, DNAJB1, RHOB, DNAJB2, NUSAP1, IL17RB, TMEM100, TFPI, KIF14, CCN3, TAX1BP1, JUND,
NNMT, CTSD, SCEL, CEACAM5, PLA2G4C, TUBB6, CDC20, PTBP2, KMO, DAAM1, ADGRG6, FASN, KIF11, AKAP7, CCNB2, ANKRD10, CLU, JUNB, JMJD6, MMP9, CDO1, SERPING1, LBH, DHCR7, HMG20B,
HMGCS1, CHI3L2, CNPY3, TOP2A, HMGCR, CENPF, PLCB4, MAGEA4, ABCA5, HMMR, HSPB8, HSPH1, CCND3, ENAH, FAXDC2, FBLN2, PKIG, IRS2, FOS, BLNK, MED13, MAF, COBL, NCAPG, JUN,
TNC, SOD3, CKS2, MAGEA1, MGP, WBP1L, SOX4, LYPD3, PPL, TM4SF4, KIF20A, TUBA1A, MID1, LACTB2, RGS1, SYBU, LEPR, CCNG2, PXDN, FOSB, DEPP1, PBXIP1, DBI, NARF, ADGRG2,
KRT1, CLIC3, TENM1, APOD, MZB1, PCSK5, DDIT3, TUBA4A, FOXO4, KDELR3, RELN, RARRES2, CAV1, CHI3L1, RAP2A, PTPN13, CSF2RB, UBB, CD69, MAFB, JCHAIN, CALHM2, DCAF6, UGT2B4, UGDH,
IGFBP4, FGF13, DNAJB4, ADRB2, KRT14, TRIM29, HES1, TRIM2, TSPAN13, CHRDL1, CTSZ, PLAAT3, INSIG1, BAG3, NEU1, CRYAB, COBLL1, C2CD5, ITM2A, HMGB2, SERPINB9, IQGAP2, BRD8, ATP6V1D, PAPSS2,
DIAPH1, DLGAP5, LY6D, SC5D, LUM, AURKA, GADD45B, BPGM, PERP, TTK, SAP30, EIF1AY, TMSB15A, SLPI, USP48, MSX1, TMT1A, PLEK, CD55, REEP1, FAM111A, EZH2, HSPA6, PENK, EMP1,
CTSV, IFI27, HOXC6, ID2, QKI, MMUT, CYP26B1, ABCA8, SCGB2A2, NELL2, EMP2, CALML5, ZBTB20, NDC80, MYO6, GPSM2, ARHGAP17, HSPA2, MTUS1, CYP3A5, PTTG1, CDKN3, IDI1, SPINK5, FSTL1,
CEACAM7, GPRC5A, CITED2, WBP2, GTSE1, EFEMP1, DHCR24, ZIC1, CXCL13, BARD1, ATF3, ST6GAL1, SPON2, PKIA, NAPA, KRT15, TDO2, FMOD, CENPE, APPBP2, DSG3, PPP1R15A, WDTC1, SLC26A2, HSPA8,
ASPM, ROBO1, HSPA1A, NRN1, COL2A1, EGR1, TIMP1, ATP9A, ASCC3, NEK2, DDAH2, JPT1, CCL19, EPS15, SLC12A2
